Specimens Exposed Ahr Agents GSE48843 2
Homo sapiens, Enrichr library RNAseq Automatic GEO Signatures Human

Study: GSE48843
Set type: genes differentially expressed between conditions of a GEO RNA-seq study

Up-regulated or higher (250):
ABCA9, AC006449.1, AC006449.2, AC007386.3, ACSF2, ACTG1P15, ADAMTS6, AFTPH, AIF1, AL135787.1, AL590235.1, ALG1L2, ANKHD1-EIF4EBP3, ANKRD18A, ANKRD22, ANKRD36BP2, AP000350.10, AP000687.1, APOBEC3A, APOBEC3H, ARHGAP17, ARHGEF4, ARMCX6, ATP6AP1L, ATP8A1,
AZI2, BABAM2, BATF2, BCKDHB, BST1, BTN3A1, C11orf65, C5, CABYR, CAPN3, CARF, CD163, CD46, CD68, CD84, CDC14A, CDHR4, CEACAM8, CFAP74, CGNL1, CHST9, CKLF, CKLF-CMTM1, CMTM1, CMTM2,
CNOT6L, CNPY3, CNTNAP3B, COL5A2, CSF1R, CTC-281F24.3, CTD-2521M24.13, CTD-3214H19.4, CX3CR1, CYB5R5, DDX60L, DHFR2, DHRS9, DNAI7, DNM1P34, DSCAML1, EIF2AK2, ELMOD1, ENDOU, ENPP6, EPHA1, ERBB3, ERG, ERGIC1, FAM107A,
FLRT2, FN1, FTOP1, FYB1, GABRP, GALNTL6, GCA, GDPD1, GGCX, GLIPR1L2, GNAQ, GOLGA2P11, GOLGA8UP, H3-3A, HAVCR1, HAVCR2, HERC6, HESX1, HHAT, HNRNPA1P7, HORMAD1, HRH2, IFI44, IFI44L, IFIT1,
IFIT2, IFIT3, IFIT5, IGF2BP3, JPH4, KAT6B, KIZ, KRTCAP3, LRRC36, LRRC70, MACF1, MAP2K6, MARVELD3, MEGF10, MILR1, MLKL, MPP1, MR1, MRRF, MS4A10, MSL2, MTF2, MTIF3, MX2, MYH15,
MYO18A, NABP1, NBR1, NHLRC3, NKIRAS1, NOD2, NREP, OAS1, OGFOD1P1, OMG, OSBPL1A, PARP14, PARVA, PCED1A, PDE7A, PEX1, PGM5, PIK3R1, PLAAT3, PLD4, PLSCR1, PNISR, POF1B, PPP1R3E, PPT1,
PTPRC, RAB26, RAD51B, RALA, RANBP6, RAPGEF3, RASGEF1A, RAVER2, RBM43, RHBDF1, RIGI, RIPOR2, RNF19A, RNF212B, RP11-123K3.4, RP11-203M5.6, RP11-266L9.3, RP11-284B18.3, RP11-435I10.4, RP11-446E24.4, RP11-468E2.2, RP11-47I22.4, RP11-507M3.1, RP11-562I5.2, RP11-599J14.2,
RP11-745O10.4, RP11-820K3.2, RP11-885B4.2, RP3-486I3.4, RP4-682C21.2, RP5-1198O20.5, RPL9P7, RPS4XP5, S100Z, SAMD9, SAMD9L, SCAI, SCARB2, SDCCAG8, SEPTIN6, SERTM1, SHC4, SLC15A2, SLC18B1, SLC22A25, SLC23A1, SLC3A1, SNX2, SPG11, SPIN1,
SRL, ST6GAL2, STAMBPL1, STX16, SUCO, SV2A, SYPL1, TACR2, TAPT1, TARBP1, TAS2R20, TBC1D2B, TMEM229B, TMEM71, TMT1B, TPD52L1, TPH2, TRANK1, TRAPPC3L, TRBV12-3, TRBV12-4, TRBV6-6, TRIM14, TRIM22, TSPAN11,
TTC16, TTC36, TTC41P, TTYH2, UBA7, UCP2, UTS2B, VN1R42P, VNN1, VPS8, WDFY2, WNK4, XBP1, XXCOS-LUCA11.5, ZBP1, ZBTB20, ZC4H2, ZFP14, ZFP62, ZMAT1, ZNF445, ZNF519, ZNF709, ZNF766, ZNF83

Down-regulated or lower (250):
CPOX, CHMP4B, NHSL1, IZUMO4, RP13-279N23.2, HIPK2, G6PD, SOS1, IKZF1, RNF144A, FURIN, SPATA2L, ADA, NUDT16L1, RILPL2, ANPEP, RYBP, CRLF1, ADORA2B, ASCC2, FARP2, RASAL1, GPN2, NDUFB7, CLEC17A,
PLXNA3, HARS1, GPX1, USP4, NAA60, KRT7, POLRMT, ORAI2, MAFF, NSMF, VCP, CEP19, RPS19BP1, COPS9, RSU1, EDC3, CIAPIN1, GAK, UPF1, SIN3B, FCAR, ATAD3B, MYO1G, HS6ST1, NDUFA11,
RP11-465B22.3, ZNHIT1, CORO7-PAM16, NCF1, C19orf53, F2RL3, PPAN-P2RY11, RER1, ZMIZ1, SH3GL1, PSMD9, RPS6KA1, FASTKD5, SLC1A5, COMMD5, MGAT3, TXNL4A, PPP4C, NPTX1, SEMA7A, MMP25, SBDSP1, RARG, LEO1, MAP2K2,
IL9R, FUT7, ROMO1, BTBD6P1, PSMD8, UNKL, EPB41L3, MAFG, TRAPPC10, ZNHIT2, GPR146, UQCR10, LINGO3, ELOB, AVPR1B, KLC2, LZTR1, CPAMD8, MIDEAS, CYP1B1, NCALD, ATP5MK, TOMM40, RP11-383G6.4, AMZ1,
SUPT6H, SAMSN1, RP11-343C2.11, OR5B21, ADCK5, EMD, TFPT, NDUFA12, FUCA1, INMT, C1orf122, EEF2, KRT79, PSMA7, SSH1, CCDC137, YKT6, AHRR, GATAD2A, GTF2F1, CDC42SE1, ADK, RFXANK, MGRN1, PGAM5,
RALGAPA2, ITGAL, EEPD1, UBE2J2, GADD45GIP1, GNA12, CXCL8, IQGAP2, CLDND1, TIPARP, MRPL28, TREX2, RREB1, PRELID1, TGM5, REXO4, NFYB, TMEM115, CCNB3, RP13-1032I1.10, ZBTB7A, PDCD6, SLC25A52, GAS2L1, UQCR11,
FBXW5, POM121C, RFLNB, RCC1L, KCNAB2, MAPK6, SERF2, FES, BCOR, GET4, SNAPC2, OSGIN1, LACC1, SLC45A4, CCM2, GPR68, GPR35, GCN1, EIF5A, NDUFB4, RFTN1, PPP1R15A, HBEGF, SSX7, MAPKAP1,
ENDOG, CCNQ, ZNF296, ETS2, CD9, RBM3, NKD2, PLXNA4, HMG20B, RNF34, LPXN, SERPINB2, PIK3R5, MMP14, CTD-2228K2.1, THBS1, RP11-65B7.2, MAMLD1, FTL, LYPLA2, NQO1, STK32C, TNRC18, CDKN1A, KRT8P41,
NDUFB8, ARID5B, ASIC1, CD300LG, ZDBF2, INPP4A, YWHAG, EXOC3, ALDOA, DMAC2, IL1B, VDR, TRABD, SH3BP1, NGFR, WDR1, C11orf98, GARIN1A, PWP1, PTPRCAP, EREG, CAPNS1, MOB3A, RRM2B, TNFSF14,
GAD1, SEPHS2, RGS9BP, CYP1A1, EEIG1, RPTOR, CCL16, POLR3A, RHOG, RPS19P3, PIGX, ARHGDIA, NFE2L2, TBC1D8, CNR2, SEMA6B, HMOX1, KLF13, LHFPL6, STUB1, ITGA1, PPP1R12C, CORO7, ADAMTS7, NCF1C
